BRD-A95489119
Homo sapiens, Harmonizome dataset LINCS L1000 CMAP Chemical Perturbation Consensus Signatures

Set type: small molecule perturbation
Association: gene-small molecule associations by differential expression of gene following small molecule perturbation
Measurement: gene expression by L1000 assay

Increased expression (24):
- TLR4 (toll like receptor 4)
- SYNGR3 (synaptogyrin 3)
- EDN1 (endothelin 1)
- FGFR2 (fibroblast growth factor receptor 2)
- ZNF34 (zinc finger protein 34)
- SLC49A3 (solute carrier family 49 member 3)
- MAPKAPK2 (MAPK activated protein kinase 2)
- TTLL12 (tubulin tyrosine ligase like 12)
- ZMYM2 (zinc finger MYM-type containing 2)
- KLKB1 (kallikrein B1)
- DDX25 (DEAD-box helicase 25)
- CPAP (centrosome assembly and centriole elongation protein)
- NFE2L2 (NFE2 like bZIP transcription factor 2)
- NMT2 (N-myristoyltransferase 2)
- ZNF528 (zinc finger protein 528)
- PCNX2 (pecanex 2)
- TULP3 (TUB like protein 3)
- MMRN1 (multimerin 1)
- LRRC75B (leucine rich repeat containing 75B)
- CELSR3 (cadherin EGF LAG seven-pass G-type receptor 3)
- ZNF749 (zinc finger protein 749)
- PEA15 (proliferation and apoptosis adaptor protein 15)
- GTF3A (general transcription factor IIIA)
- SLC6A12 (solute carrier family 6 member 12)

Decreased expression (26):
HS2ST1, PAFAH1B1, PIK3C2B, APLNR, BTK, BTBD3, XPO7, ZDHHC6, PAX5, COL15A1, DENND1A, NCKAP1L, DPF3, PTCD3, ATP2A2, CPNE1, GSTM5, MPL, TNKS, PNPLA4, TCL1A, DUSP3, CD37, LINC00667, CYB5R2,
POPDC2
